Organism: Homo sapiens
Source: Enrichr library LINCS L1000 Chem Pert
Set type: genes differentially expressed after treatment with a drug or compound
Resource: https://clue.io/

Up-regulated or higher (38):
- CPNE6 (copine 6)
- MEAK7 (MTOR associated protein MEAK7)
- KRIT1 (KRIT1 ankyrin repeat containing)
- MSH6 (mutS homolog 6)
- MACF1 (microtubule actin crosslinking factor 1)
- CACYBP (calcyclin binding protein)
- SNHG20 (small nucleolar RNA host gene 20)
- NPRL3 (NPR3 like, GATOR1 complex subunit)
- ZWINT (ZW10 interacting kinetochore protein)
- RAD50 (RAD50 double strand break repair protein)
- APOA1 (apolipoprotein A1)
- ARHGAP28 (Rho GTPase activating protein 28)
- PTK2B (protein tyrosine kinase 2 beta)
- CDC40 (cell division cycle 40)
- CASKIN2 (CASK interacting protein 2)
- AKAP13 (A-kinase anchoring protein 13)
- HDC (histidine decarboxylase)
- ABCA5 (ATP binding cassette subfamily A member 5)
- ASB4 (ankyrin repeat and SOCS box containing 4)
- ANXA2P2 (annexin A2 pseudogene 2)
- PPP1R7 (protein phosphatase 1 regulatory subunit 7)
- H2BC8 (H2B clustered histone 8)
- ZXDB (zinc finger X-linked duplicated B)
- ARF6 (ARF GTPase 6)
- DBP (D-box binding PAR bZIP transcription factor)
- CCDC144A (coiled-coil domain containing 144A)
- MELK (maternal embryonic leucine zipper kinase)
- CDHR1 (cadherin related family member 1)
- CBFA2T2 (CBFA2/RUNX1 partner transcriptional co-repressor 2)
- HSPH1 (heat shock protein family H (Hsp110) member 1)
- DNAI2 (dynein axonemal intermediate chain 2)
- FOXC2 (forkhead box C2)
- ADH5 (alcohol dehydrogenase 5 (class III), chi polypeptide)
- MTMR7 (myotubularin related protein 7)
- C5 (complement C5)
- ARID4A (AT-rich interaction domain 4A)
- ABCA6 (ATP binding cassette subfamily A member 6)
- CA12 (carbonic anhydrase 12)

Down-regulated or lower (5):
ADRB3, RETREG2, CCDC33, NPAS2, KEAP1

Gene set: CPC015 MCF7 6H-thiothixene-10.0
